Set: White Wbcs Trisomy Stranded GSE128621 1
Species: Homo sapiens
Database: Enrichr library RNAseq Automatic GEO Signatures Human
Study: GSE128621
Set type: genes differentially expressed between conditions of a GEO RNA-seq study

Up-regulated or higher (250):
ABCB4 ABLIM1 ABRAXAS1 AC004980.7 AC004985.12 AC006538.4 ACSM3 ADAM28 ADD2 ADTRP AFF3 ANKK1 ANKRD55 ARMCX2 ATG9B AXIN2 BACH2 BANK1 BCL11A BCL11B BCL9 BEND5 BEX2 BLNK BTBD6P1
BTG2 BTLA C12orf42 C14orf132 CAMK4 CCNG2 CCR7 CD200 CD22 CD24 CD72 CDCA7L CDHR3 CDK14 CDR2 CELSR3 CHD7 CHMP7 CLEC17A CNKSR2 CNN3 CNR1 CNR2 CNST COBLL1
COL19A1 CPA3 CR2 CRELD1 CRIP2 CRTC3 CSGALNACT1 CTD-2575K13.6 CXCR5 DBNDD1 DIRAS1 DNAJB13 DTX4 E2F5 EDAR EFCAB13 EID3 EIF2AK3 ENAH EPC1 EPC2 EPHB6 ETAA1 FAM171A2 FAM24B
FCER2 FCGBP FCHSD2 FCMR FCRL1 FCRL2 FCRLA FOXO1 FOXP1 GARRE1 GCNT4 GDF7 GGT7 GNG7 GPRASP2 GSPT2 GYPE HLA-DOA HLA-DOB HS3ST1 HSF5 IGHV5-78 IL4R ITGA6 ITPKB
KANK1 KB-226F1.4 KCNG1 KCNH2 KCNH8 KHDRBS2 KLHL29 KLHL34 KMO LARGE1 LARGE2 LCA5 LCN10 LEF1 LGR4 LLNLR-285B5.1 LMO7 LRP6 LRRC37A2 LRRN2 MACROD2 MALT1 MAML2 MARCHF3 MBD4
MCF2 MCPH1 METTL16 MFSD8 MICAL3 MORC4 MS4A1 MTERF4 MYO1B N4BP3 NAA16 NBEA NETO1 NFATC1 NIBAN3 NKD1 NR3C2 NUAK2 NXPH4 OBSCN OPN3 OSBPL10 OTUD1 PAIP2B PALS2
PAX5 PCDH9 PDE7A PDK1 PIK3IP1 PKD1P5 PKIG PLAG1 PLCL1 PLEKHB1 PLEKHF2 PLEKHG1 PLLP PLPP5 PTPRK RAB30 RAB43 RALGPS2 RCAN3 RGMB RNF144A RP11-1023L17.1 RP11-216L13.16 RP11-403I13.4 RP11-673E1.3
RUBCNL SAMD8 SATB1 SCN3A SDK2 SEMA5A SFRP5 SH3YL1 SIPA1L3 SLC22A17 SLC22A23 SLC2A3P1 SLC38A11 SLC5A2 SLC7A8 SLC9A7 SMARCA1 SNX22 SNX29P1 SNX29P2 SPAAR SSBP2 STAP1 STRBP STX1B
SWAP70 TAPT1 TCL1A TCTN1 TGFBR2 TLE2 TMEM178A TMEM38B TMIE TNFRSF10A TNFRSF13C TPST1 TRABD2A TRAV8-3 TRBV13 TRBV25-1 TREML2 TSPAN13 TSPAN6 TSPYL5 TTC9 USP6NL VPREB3 WNT16 XKRX
ZBED5 ZBTB10 ZCCHC3 ZCCHC7 ZEB1 ZHX2 ZNF204P ZNF251 ZNF318 ZNF391 ZNF395 ZNF398 ZNF407 ZNF441 ZNF493 ZNF507 ZNF608 ZNF644 ZNF711 ZNF721 ZNF75A ZNF844 ZNF860 ZRANB1 ZZZ3

Down-regulated or lower (250):
VDR, SHROOM1, SELPLG, MLKL, CRYBB1, TRNP1, MTHFD2, CCDC137, LOC102724594, GLYCTK, PDCD1, SEMA4A, TMPRSS3, SAR1A, SUMO3, LAMB2, LRRC24, AGPAT3, PFKL, IFI44, LRRC75B, IKBKGP1, YBEY, DKK2, ACVRL1,
FOLR2, AFMID, AL928654.7, TRPV2, DOK2, UTF1, IL10RB, MRPL39, IFNGR2, PLB1, STARD8, GATA6, NPDC1, PDXK, NRG1, SPN, PLSCR1, IFIT3, INPP1, LGALS1, PALD1, SERPINF1, MVP, OPHN1, GUSB,
IRF7, MATCAP1, CIMAP2, KCTD15, RCN1, NUDT14, PCNT, HMGN1, RASL10A, ETHE1, SON, SIGLEC11, BATF3, KCNAB3, LOXL3, ADAM8, SLAMF8, SLC16A3, POFUT2, TRPM4, DONSON, CXCR3, EFNB1, MKNK1, CAMK1,
PPP1R1A, USP16, EHBP1L1, C1orf216, OLIG1, KANK3, STYXL1, HSF4, PGA3, C19orf33, TNFSF14, GABPA, LMO4, RCAN1, CBR1, LAP3, GPBAR1, NUMBL, LHX2, LRFN4, ADA, LMNA, ATP5PO, FGR, DOCK5,
SLC1A5, SLC27A3, TEDC1, SLC4A11, DHCR24, AC002398.9, CATSPERQ, CLSTN3, HLCS, WNT5B, WDR81, BAIAP2, MAMDC4, OLFM1, AC006116.20, AJM1, NDUFV3, SEPTIN10, MIS18A, BCL2L14, SLX9, CFB, PRMT2, CFAP410, RRP1B,
ASGR2, APOBEC3H, UBE2G2, SLC19A1, GART, DBN1, SLC44A3, SLC12A7, COQ8B, IFI35, SLC37A1, SLC46A1, OASL, SIGLEC1, SLC11A1, ADAMTSL4, LDLRAD2, CFAP298, RGS3, CHKB-CPT1B, ZNRF1, RUMY1, SOD1, EPS8L1, HSPA13,
ITGB2, APOBR, VENTX, RARA, MBD6, MC1R, TMEM50B, ETS2, MEOX1, MDK, ERBB2, PLEKHG3, ACTN4, CD70, IFNAR2, SPATS2L, GRIN3B, CYTH2, NUDT22, GGT1, CH507-9B2.9, ZMYND10, VPS26C, TRPM2, MX2,
DNASE1L2, SAMSN1, TPTEP1, PTPN7, ADRA2A, USP25, PSMG1, FBXL8, CSTB, DNAJC4, SETD4, HOXC4, TBCD, MAF, CCDC154, ABI3, HAGHL, CSF1R, U2AF1, ITGB7, UBASH3A, PGA5, MICOS10-NBL1, LTB4R, HSD3B7,
PLAAT3, MROH6, IL17RE, ATF5, RETN, TMEM63C, PTTG1IP, FHOD1, CCT8, LRRC3, RP13-104F24.3, CRYZL1, CACNB3, IKBKG, SLC28A3, GET1, LAMP5, CERCAM, IFNAR1, AP000304.12, NHERF2, CAPNS1, TIMP1, PRSS2, SEMA7A,
CPT1B, MYO1F, CKB, RRP1, APOL1, LGALS9B, ZYX, EVA1C, ANKRD35, ATOSB, LSS, WDR4, ATP5PF, ECT2, LINGO4, COL6A2, SUOX, MRPS6, TSPAN4, CFI, MCM3AP, MX1, CHAF1B, IFI6, PDGFRB
